Organism: Homo sapiens
Source: BioGRID ORCS
Library: Human CRISPR Library v.1.1 (CRISPRn, knockout, Cas9)
Format: Pool, negative selection
Genes scored: 17995
Analysis: BAGEL
Hit criterion: Score.1 (Bayes Factor) > 0.0
Study: Behan FM (2019), PMID 30971826

Hits (365):
PGAM4 SNRPE RPL5 POLR2B TBC1D3F SNRPG SNRPD3 RPS28 RPL34 RPL15 RAN PRAMEF6 PLGLB2 SNU13 H2BC7 FAM86B1 CDC27 BCL2L2-PABPN1 KIF11 RHOQ DTL RPL17 RPL13 SNRPD1 UBL5
PRPF38A TUBB KIF18A PSMA6 ATP6V0C PHF5A SEC61A1 RPL3 RPLP1 PCNA BIRC5 RPS19 TOP2A YBX1 UBA52 NAA50 MED22 RPL19 PUF60 EIF4A3 VCP RPS15 VCY RPS15A RPS3
HMGCS1 MAD2L1 RPS18 POLR2F RPL21 PRELID3B RPS5 RPL32 RPS11 SRSF1 RPL36A RPS8 DDX56 SNRPA1 DHDDS CKAP5 CSE1L PLK1 RPS12 ANAPC10 DYNC1I2 LSM5 RPL18A EIF1AX KIF23
LDHA COPB2 CHMP7 RASA4 CDK1 LSM3 ABCE1 LSM7 PSMB6 PRAMEF5 EEF2 NEDD8 POLR2A MED11 SMU1 ATP6V1A THOC2 PRELID1 RPL24 H3C14 SF3B5 RPS20 RPL31 PPIAL4G RPS23
SMC4 RPL8 CRNKL1 SRSF7 RPL23 ATP6V0D1 ERVW-1 SRP54 RPS7 CLP1 KRTAP5-10 NCBP1 RPL37A SPC24 RPS21 ALG1L1P VDAC1 SRSF2 CDC7 HNRNPK WDR43 PSMB3 RPL27A PRPF31 RBMX
CDC16 EIF4A1 CPSF3 SPDL1 ERH CDC26 UBE2I AURKB EIF4E POLR3A MCM2 SRSF3 LSM2 GGTLC2 RPS14 RPL36 GSPT1 H2BC3 RPL7A ARMC7 PPIL2 RANGAP1 POLR2C RGPD6 HNRNPL
RBX1 SF3B3 GTF2E2 PSMD2 PSMA7 TUBA1B KRT86 EFTUD2 TUBGCP4 RPL30 PSMC4 GTF2B XRCC6 PSMB1 LSM4 MFAP1 XAB2 BRF2 EEF1B2 POLD1 IPO11 SNRNP200 NPLOC4 GINS1 COPB1
EIF3F TMA7 PSMC2 PAFAH1B1 TERF1 RRM1 MED30 MED6 TUBB8 CCNA2 IGBP1 DONSON POLR2K SF3B6 VPS28 KRTAP9-4 TICRR HSPA9 MAK16 PSMD6 GINS2 COPA PSMB7 DEXI NARS1
RPL22 NCBP2 CDC20 ATP2A2 SNRPB PSMA2 SMC1A RABL2A CHMP6 NUS1 ATP5F1D GGPS1 RACGAP1 TONSL KRTAP4-11 MED20 SPC25 CCT3 NUP50 NCAPH2 ALG11 729574 SUPT16H TUBGCP3 TXNL4A
RABGGTB RPL11 SRP19 NCAPG2 LRRC37A3 PSMD12 CRIPTO NOP58 ORC6 EIF3I TRAPPC2 SDHC EIF3D SGO1 PPP1R10 BAK1 ZNF587 PSMA1 RPS27A SCAP H3C13 TMEM183A RPL14 RPL7 MED4
SKA1 NUF2 ERCC6-PGBD3 MAT2A PSMB4 DYNLRB1 IFITM3 H2BC9 POLR2L SF1 QARS1 RRM2 TARS1 TTC27 RAB3C SKP1 PSMB2 EIF3A ATP6V1G1 EIF2B5 POLR2H RSL24D1 HAUS6 GINS4 RPL18
NPIPA5 MCM5 SNRPD2 CCT8 GTPBP4 CENPE RPS6 MED28 GRPEL1 ALYREF UBE2S SACM1L RTF2 SSU72 TLK2 PSMD11 CENPC NUP133 KRTAP19-3 TRAPPC8 MED14 SNW1 CAPZB RPS9 USP17L5
RPS13 ARPP19 PLEKHM1 CTDP1 RBMXL1 INTS11 H2BC12 PSMC6 LTO1 KRTAP19-7 EIF2B3 DCTN3 RPS24 RPSA EWSR1 RPAP1 ATP6V1D NCAPG DSCR4 MZT1 RAD51 ATP6V1B2 HINFP USP39 CHEK1
NAA38 NSA2 TUT1 TYRO3 H2BC4 RPS4X ZNG1A H2BC21 FBLIM1 IPO13 SMS YJU2 CFC1 RPL23A RPL4 KRTAP5-6 LGALS9C MT1HL1 WBP1 RPA1 RPL12 METTL16 DDX10 SF3A2 CLNS1A
DSTN RPL35A DBR1 NRAS UBE2L3 HYPK HUWE1 ANAPC1 PRPF4 ARL2 ATP6V1E1 SRBD1 SNUPN SCGB1C1 NUP85

Screen: Cell-essential genes in HCC15
Genes with a Scaled Bayesian Factor (BF) greater than 0 were identified as fitness genes (hits) for this cell line in this CRISPR screen. The modified BAGEL analysis computed gene-level BFs by the sgRNAs by averaging them instead of summing them. A 5% FDR threshold was used.
Cells: HCC15 (Lung Cancer Cell Line)
Setup: Timecourse, 14 Days
Phenotype: cell proliferation
